PSMG2
Homo sapiens, CM4AI KOLF21J CRISPRi Gene Perturbation Atlas, Harmonizome

Up-regulated genes (298):
SZT2, RERGL, LCN15, LGR5, PTPRZ1, KRT18, POLR3E, GNG12, NRROS, SEMA5A, BCL6B, TBC1D22A, OPTC, SLC26A9, PPIL4, PCDHB4, SRGN, KLF10, HIPK3, F5, SMARCA5, UNC80, REEP1, NFILZ, TTLL2,
AKAP14, ZNF248, CT55, SCUBE3, DEFB134, ALX1, NR4A2, ZNF878, FLT3LG, COL11A2, CHM, ZNF189, SLC6A12, ABTB1, ZMYND15, HAX1, MISP, CARNS1, FSHR, DMRT2, ELL3, SSTR4, UPK3BL2, BLNK, FZD9,
IQCJ, TNFSF13, PAX5, ACSM3, SMAP2, MAB21L1, ZNF440, DGCR6, CKAP5, ATG14, EIF4EBP3, ZG16, FAM124B, ALAS2, S1PR2, DFFA, PHLPP1, MEX3D, FUT1, CA3, NR1D1, DDTL, FNDC10, FGF5, BCO2,
SERPINA5, DCBLD2, GOLGA8K, LDHAL6B, FATE1, OR52N1, TSNAXIP1, OLIG1, USH1G, EAF2, FRMD5, KCNS1, PCDHB13, PRSS3, ASMT, CORO6, ZNF345, ACTL6B, CHRNB2, TMEM107, PNPLA2, ANXA1, SH3BGRL, RRAD, UPK3A,
KIF19, AIPL1, SNX16, ZC2HC1B, NT5DC4, ADAT3, PCDHA11, ABCA12, FAM241B, CLEC19A, ANKRD63, RIBC2, SLC16A13, ART1, FSIP1, UXT, DDC, ADCY4, RHCG, MARVELD2, EPHA5, CASP2, PLD6, AOAH, PTGR3,
ZNF592, PSKH2, ANKHD1, NUF2, SMPD3, CHRNB3, LRRC56, ATRIP, ID4, ARFGEF1, NDST3, TRPV2, CD160, NPPC, LTBP2, SCRT1, SYNRG, MUC17, ATOH1, TMPRSS11D, APBB3, TRIM15, LDB3, ATP10B, NPIPA2,
NIPAL4, NFIA, PITX2, DRC8, NCMAP, TBX20, GZMM, BAX, ACKR1, DYSF, NUP62CL, GLS, CDK20, CSAG3, SLC25A45, YY2, MIPEP, YPEL4, RSPH4A, UBIAD1, F11, GOLGA6L4, LMNTD1, RTN3, TSNARE1,
HDAC10, TMEM132D, DRC5, CHADL, AASS, SLC37A2, RP1L1, KIF4B, KLHL1, PCDHGB5, THRSP, MPL, ADH6, MAU2, CFAP77, DLL3, FRK, ASCL2, EFCAB12, KRT40, SMIM22, CIAPIN1, SYCE3, FZD3, ELP4,
SEMA3B, DONSON, HBG2, SMIM36, ASNS, OOSP1, ALDH1B1, SPATA31G1, CANX, TEKT2, KRT222, PCDHGA12, SPATA45, MYL10, IFIH1, CYS1, TEDC1, DHH, PLA2G2A, ZNF804A, AGFG2, TERF2IP, VWA3B, NALF2, C1QTNF12,
RASA4B, CD226, OR2A14, PPBP, ZNF324B, CBLIF, GPR12, SNTN, TRIM17, SAP18, TRAM1L1, NXPH4, YJU2B, ACY3, NLRC3, CACNA1I, IL27, PLPP4, GOLGA8N, MBNL2, ZNF654, FOXP2, MRPL58, KLRF1, TEKT1,
YIPF4, RGR, UTS2, CCNT1, MORN5, SAMD11, DPRX, TMEM217, RSPH9, SH3BP2, TGM6, ZNF410, STYXL2, HMX1, RASAL3, PDE6A, ATP8B3, SLC5A10, SH2D7, HSD17B4, FAM221B, TTC23, UBAC1, BMP8A, AMH,
EGFL6, AGTR1, CDC123, XIRP2, NECAP1, PKP1, LGALS4, CYP4Z1, PCDHGB1, SPDYE2B, SERTAD4, PRRT1, YIPF7, SLC23A1, TSHR, GABRB1, LBHD1, FBXO11, NOXRED1, TNFRSF13B, MAPT, FBXO28, RAD21L1
